CPC002 VCAP 6H-aminopurvalanol a-10.0
Homo sapiens, Enrichr library LINCS L1000 Chem Pert

Set type: genes differentially expressed after treatment with a drug or compound
Resource: https://clue.io/

Up-regulated or higher (47):
TOX4 P2RY2 KLK8 ARHGEF16 INF2 KRT19P2 JUN ARHGAP33 TMPRSS3 RTN3 YME1L1 NABP1 KCNK1 ESD OGT TANC2 TP53BP1 NPBWR2 TCTN1 DBR1 ZNF132 EN1 PDE4DIP DCAF8 CREBZF
IFT81 HOXB8 EOLA1 ERG ITCH DEFB1 PGGT1B CASP1 PCLAF MPP3 CACNA1I EDEM3 OR10J1 KAT6A API5 HNRNPA3 ING1 CREBBP PPP1CA DUT DDX28 PREPL

Down-regulated or lower (81):
- AKR1C1 (aldo-keto reductase family 1 member C1)
- ALDH18A1 (aldehyde dehydrogenase 18 family member A1)
- AP3S2 (adaptor related protein complex 3 subunit sigma 2)
- APMAP (adipocyte plasma membrane associated protein)
- APOC4 (apolipoprotein C4)
- APP (amyloid beta precursor protein)
- ARMC8 (armadillo repeat containing 8)
- ARNT2 (aryl hydrocarbon receptor nuclear translocator 2)
- ATP6V1D (ATPase H+ transporting V1 subunit D)
- BABAM2 (BRISC and BRCA1 A complex member 2)
- BAD (BCL2 associated agonist of cell death)
- BAHD1 (bromo adjacent homology domain containing 1)
- BCL7A (BAF chromatin remodeling complex subunit BCL7A)
- BIRC5 (baculoviral IAP repeat containing 5)
- BOP1 (BOP1 ribosomal biogenesis factor)
- BTN3A1 (butyrophilin subfamily 3 member A1)
- C6orf62 (chromosome 6 open reading frame 62)
- CD47 (CD47 molecule)
- CD84 (CD84 molecule)
- CD86 (CD86 molecule)
- CDC14B (cell division cycle 14B)
- CDK6 (cyclin dependent kinase 6)
- CELF2 (CUGBP Elav-like family member 2)
- CHD3 (chromodomain helicase DNA binding protein 3)
- CHIC2 (cysteine rich hydrophobic domain 2)
- COASY (Coenzyme A synthase)
- CPNE6 (copine 6)
- CRHR2 (corticotropin releasing hormone receptor 2)
- DAG1 (dystroglycan 1)
- DAXX (death domain associated protein)
- DDX17 (DEAD-box helicase 17)
- DEGS1 (delta 4-desaturase, sphingolipid 1)
- DNAJC4 (DnaJ heat shock protein family (Hsp40) member C4)
- DPYD (dihydropyrimidine dehydrogenase)
- DSP (desmoplakin)
- DTNA (dystrobrevin alpha)
- EDA (ectodysplasin A)
- EED (embryonic ectoderm development)
- EGFR (epidermal growth factor receptor)
- EHD2 (EH domain containing 2)
- EID1 (EP300 interacting inhibitor of differentiation 1)
- EIF4EBP1 (eukaryotic translation initiation factor 4E binding protein 1)
- ELK4 (ETS transcription factor ELK4)
- ENPP1 (ectonucleotide pyrophosphatase/phosphodiesterase 1)
- ESRRA (estrogen related receptor alpha)
- EVA1B (eva-1 homolog B)
- FERMT2 (FERM domain containing kindlin 2)
- FGFR2 (fibroblast growth factor receptor 2)
- GATA3 (GATA binding protein 3)
- GK (glycerol kinase)
- GP2 (glycoprotein 2)
- GUCY1A2 (guanylate cyclase 1 soluble subunit alpha 2)
- H2AC8 (H2A clustered histone 8)
- HGF (hepatocyte growth factor)
- HLA-DRA (major histocompatibility complex, class II, DR alpha)
- HNRNPH2 (heterogeneous nuclear ribonucleoprotein H2)
- HROB (homologous recombination factor with OB-fold)
- HTRA1 (HtrA serine peptidase 1)
- IL1B (interleukin 1 beta)
- LHX1 (LIM homeobox 1)
- LINC00574 (long independently transcribed non-coding RNA 574)
- MYL9 (myosin light chain 9)
- NCK2 (NCK adaptor protein 2)
- NGRN (neugrin, neurite outgrowth associated)
- NR2C2 (nuclear receptor subfamily 2 group C member 2)
- NT5DC2 (5'-nucleotidase domain containing 2)
- OARD1 (O-acyl-ADP-ribose deacylase 1)
- OLFML2B (olfactomedin like 2B)
- OXCT1 (3-oxoacid CoA-transferase 1)
- PSME2 (proteasome activator subunit 2)
- PUM2 (pumilio RNA binding family member 2)
- RPS6KA1 (ribosomal protein S6 kinase A1)
- SCAND1 (SCAN domain containing 1)
- SCARB1 (scavenger receptor class B member 1)
- SLC25A16 (solute carrier family 25 member 16)
- STAT5B (signal transducer and activator of transcription 5B)
- TGFBR2 (transforming growth factor beta receptor 2)
- TMEM230 (transmembrane protein 230)
- ZNF232 (zinc finger protein 232)
- ZNF862 (zinc finger protein 862)
- ZNF91 (zinc finger protein 91)
